Organism: Homo sapiens
Source: Harmonizome dataset PerturbAtlas Signatures of Differentially Expressed Genes for Gene Perturbations
Set type: gene perturbation
Association: gene-gene perturbation associations by differential expression of gene A following perturbation of gene B
Measurement: gene expression by RNA-seq

Decreased expression (1):
- BEND4 (BEN domain containing 4)

Gene set: Perturb_2878_KD_QKI_SRP038702
KD perturbation targeting QKI in bronchial epithelial cell BEAS2B cell line (Study accession: SRP038702) (PerturbAtlas)
